CPC006 HA1E 6H-3-methyladenine-10.0
Homo sapiens, Enrichr library LINCS L1000 Chem Pert

Set type: genes differentially expressed after treatment with a drug or compound
Resource: https://clue.io/

Up-regulated or higher (9):
- AURKA (aurora kinase A)
- CCNC (cyclin C)
- ATP8B2 (ATPase phospholipid transporting 8B2)
- RRP1B (ribosomal RNA processing 1B)
- KIAA0753 (KIAA0753)
- MARS1 (methionyl-tRNA synthetase 1)
- NTRK2 (neurotrophic receptor tyrosine kinase 2)
- IFT122 (intraflagellar transport 122)
- KCND3 (potassium voltage-gated channel subfamily D member 3)

Down-regulated or lower (17):
- KIAA0509
- ABHD5 (abhydrolase domain containing 5, lysophosphatidic acid acyltransferase)
- AGTR2 (angiotensin II receptor type 2)
- CSGALNACT2 (chondroitin sulfate N-acetylgalactosaminyltransferase 2)
- EHMT1 (euchromatic histone lysine methyltransferase 1)
- GOLGB1 (golgin B1)
- DMP1 (dentin matrix acidic phosphoprotein 1)
- APBB2 (amyloid beta precursor protein binding family B member 2)
- CHD7 (chromodomain helicase DNA binding protein 7)
- FGA (fibrinogen alpha chain)
- NALF2 (NALCN channel auxiliary factor 2)
- BCAT1 (branched chain amino acid transaminase 1)
- CXCR3 (C-X-C motif chemokine receptor 3)
- CCL5 (C-C motif chemokine ligand 5)
- RGS10 (regulator of G protein signaling 10)
- NNT (nicotinamide nucleotide transhydrogenase)
- FUBP1 (far upstream element binding protein 1)
